Silenced gene: C8orf58
Species: Homo sapiens
Database: CM4AI KOLF21J CRISPRi Gene Perturbation Atlas, Harmonizome

Up-regulated genes (237):
ABCB9, ACER1, ACRBP, ACSBG2, ADH1A, ADPRH, ADRB2, AGR2, AK4, APOL1, ARGFX, ARPP21, ARSL, ASAH2, ASDURF, ASGR2, ASTN2, ATP5MGL, AWAT2, BAG2, BRAT1, C10orf120, C11orf16, C12orf56, C1QTNF1,
C2orf78, C5orf52, CA1, CABS1, CACNA1C, CACNA2D4, CAMP, CATIP, CCDC17, CCDC190, CCDC60, CD1D, CD244, CD274, CD48, CD79A, CDH10, CDK14, CDK7, CEACAM21, CELA2A, CFAP157, CFB, CHI3L2, CHRNB4,
CIMIP4, CLPS, CMTM1, CMTM5, CNR2, COL17A1, COMMD7, CPLX1, CPM, CR1, CSNK2A2IP, CX3CR1, CXCL16, CYP3A43, DACH2, DES, DKK2, DNAH12, DPPA3, DQX1, DRICH1, DYNAP, EIF4E1B, EML5, ENTPD2,
EOMES, EPPIN, F11, F7, FAM228A, FAM81B, FCER2, FGL2, FIBIN, FLAD1, FOXB2, FOXI2, FTO, GANAB, GBX1, GGT5, GLIPR1L2, GOLGA8R, GRK1, H2AZ2, H2BC18, H3C13, H4C14, HAS1, HBZ,
HEATR9, HLF, HNRNPAB, HNRNPUL2, HTR3C, HUS1B, IDO2, IL5, INSL3, IP6K3, IQSEC2, IRGM, ISLR, ITGA10, IZUMO3, IZUMO4, KCNK3, KCNN4, KIF20A, KIRREL2, KL, KLHL2, KLHL29, KLK4, LCT,
LHX1, LRATD1, LRRC24, LRRC61, LRRIQ3, MACIR, MAGIX, MCM3AP, MEP1A, MIP, MMP20, MOB3A, MR1, MROH2A, MRPL22, MS4A12, MTIF2, MTMR11, MUC13, MYH1, MYOM2, NCOA1, NECAB1, NEMF, NFILZ,
NHLH1, NHLRC4, NKX6-2, NLRP6, NLRP9, NPBWR1, NPC1L1, NR1I2, NUTM1, NXN, NXT2, OR14A16, PARN, PBXIP1, PCDH17, PCDHGC4, PDIA2, PDZD9, PEAK3, PGF, PIK3CD, PLSCR5, PMP22, POMC, POU4F1,
PRICKLE4, PROC, PRODH, PROKR1, PRPS1, PSG8, PTGER2, PTGIR, QRFP, RAB44, RALGAPB, RBM24, RIIAD1, RSPH10B, RSPH4A, RSPH6A, SBK3, SEMA7A, SERINC5, SERPINB8, SERTM1, SFTPB, SHBG, SHE, SLC11A1,
SLC30A3, SLC36A3, SLC5A9, SLC6A7, SPDYE16, SPDYE6, SPINK2, SRSF8, STOML3, SUN5, SUSD2, SYT5, TCP11, TDRD6, TIMCC, TIPE2, TMC3, TMEM150B, TMEM45B, TMEM86B, TMIE, TMPRSS3, TSLP, TTC29, TTC39C,
UBE2L5, USP26, UTS2, WEE2, YJU2, ZEB2, ZNF124, ZNF133, ZNF594, ZNF641, ZNF726, ZPLD1
